# LJP006 MCF7 24H-NVP-TAE684-1.11

Organism: Homo sapiens
Source: Enrichr library LINCS L1000 Chem Pert
Set type: genes differentially expressed after treatment with a drug or compound
Resource: https://clue.io/

Up-regulated or higher (66):
RFX5, SCNN1A, FEZ1, WDR45, RALGDS, TGFBR3, BNIP3L, SERPINF1, RAP1GAP, APOD, COLEC12, PIK3IP1, FBP1, CHGB, XIST, CCNG2, CD163, AZGP1, SDCBP, GPNMB, HES1, TF, PEG3, H2AC6, LAMA3,
CCN2, MS4A4A, SGK1, GAS6, ELF3, BEX1, AREG, SPDEF, SULT1A1, PLEKHB1, H2BC21, ERBB2, LAMB3, CEACAM6, SELENOP, TIMP3, GOLGA8A, IGFBP3, NBR1, NDRG1, TXNIP, KDM3A, SAT1, TFF3, DUSP1,
GUSBP11, MINDY1, FOS, TRIM44, CPB1, MLPH, TOX3, SULF1, IER3, ARHGEF3, ERBB3, KRT18, TSKU, NT5E, SPATA20, FOXO4

Down-regulated or lower (49):
ACOT7, ATP1B1, BRCA1, CCND1, CDC25A, CDC6, CEBPA, CLU, CSE1L, CST6, CXCL14, DTL, ENO1, ERLIN1, FABP7, FEN1, FKBP14, GINS1, GINS2, GLIPR1, H2AX, HELLS, HMGB1, HSPD1, ISYNA1,
LAPTM4B, LIG1, LRRC17, MCM4, MCM5, MCM6, MELK, MTHFD1, MYBL2, ODC1, PAICS, PCNA, POLE2, POLR2I, RANBP1, RFC2, RRM2, SLBP, SLC16A1, TSPYL5, TUBA4A, TUBB, TYMS, ZWINT
